Set: LJP006 BT20 24H-OSI-027-1.11
Species: Homo sapiens
Database: Enrichr library LINCS L1000 Chem Pert
Set type: genes differentially expressed after treatment with a drug or compound
Resource: https://clue.io/

Up-regulated or higher (92):
AAMDC, ABCG1, ABHD4, ANK3, ARMCX1, BEX1, BTG1, C1QA, C1QB, CBLB, CCDC28A, CDK19, CDKN1B, CDKN1C, CFLAR, CLDN4, CRIP1, CYTH1, DEPP1, DLK1, DNAJB1, DNAJB2, ECHDC2, EFNA1, ENPP2,
EPAS1, ERBB3, F13A1, FN1, FOXO4, GABARAPL2, GADD45B, GARRE1, GLUL, H1-0, H1-10, H2AC25, H2BC21, HBP1, HDAC5, HECA, HLA-E, HMOX1, HSPA1A, IGFBP3, KDM3A, KLHDC2, KLHL24, LAMP2, LMO2,
LUM, LXN, MAFF, MAGED2, MT1E, MT1F, MT1G, MT1H, MT1HL1, MT1X, MVP, NOP53, OBSL1, ORAI3, PBXIP1, PDE4B, PJA2, PNRC1, PRSS8, RAB31, RASA1, RB1CC1, RPS4Y1, RTN2, SAT1,
SELENOP, SERPINB9, SEZ6L2, SLC16A6, SLC2A10, SPARC, SRGN, SST, STAT6, TGFBI, TMEM59, TMSB15A, TPP1, TRAPPC6A, TSG101, UBE2B, YPEL5

Down-regulated or lower (89):
ABCF2, ACAT2, ACSL1, AK4, AKR1C3, ANXA3, ARL4C, ATF5, BICD2, BNIP3, CA2, CCNE2, CD36, CDC25A, CDC42, CDC6, CENPU, CILP, CSRP1, CSTA, CTPS1, CYCS, DDIT4, DKC1, DSCC1,
ECHS1, ENAH, ENO1, FABP5, FAM162A, FEN1, FHL1, G0S2, GINS2, GSTM3, HACD1, HMGCS1, HPRT1, IARS1, ICMT, IFRD2, IL1RN, IPO5, KPNB1, KRT13, LIMCH1, LMO4, LTF, MCM10, MOCS2,
MSMO1, MYBL2, NACC2, NME1, NRG1, PAICS, PCDH9, PFKFB3, PFKP, PGAM1, PGM1, PLOD2, PNP, PPARG, PRPF4, PSAT1, RANBP1, RFC3, RFC4, RFC5, RIOX2, RRM2, S100A2, SCD, SFN,
SHCBP1, SKP2, SLC35F2, SPRR1A, SQLE, SRM, TFRC, TGFA, TLCD3A, TUBG1, TYMS, UCHL3, ZDHHC6, ZWINT
